Organism: Homo sapiens
Source: Enrichr library Sciplex Drug Perturbation Signatures 2025
Set type: genes differentially expressed after treatment with a drug or compound
Resource: https://jaspar.elixir.no/

Up-regulated or higher (498):
CEP57L1, MACO1, NAA50, DYNC1LI2, NR6A1, HIRA, ASAP1, FTH1, DMXL2, HSPA5, PIK3C2A, NR3C1, BRIP1, G3BP1, GAPVD1, TET3, DROSHA, ZYG11B, SLC9A8, CSNK2A2, CCM2, DNAH8, RPTOR, PDLIM5, PLEKHM2,
ATXN2, KDM4B, SEPTIN6, WDFY3, RPS24, NUP98, UBE2O, HEXB, RNF149, ABHD3, RAB40C, RIOK3, RNF4, MICAL2, FBXL20, NT5DC1, SON, FAU, LAMP1, SAMD8, CAND1, ERP44, SMC4, VIRMA, TYW1B,
YIPF5, HS3ST3A1, COG5, USP33, NVL, BUB1, CTCF, RPL5, NUP214, AOPEP, STAT3, GDNF, TET1, ARHGAP24, PLCL1, AFF1, PRDM2, UBAP2, BAZ2B, SPC25, NDC80, FBXO11, TAF2, SORT1, HAT1,
SLC6A8, ARID2, DCHS2, AP2M1, RBM20, PCBP2, TRIM24, RASA2, KCNQ5, LOC112694756, CEP192, HNRNPLL, ANKLE2, RPLP0, CCT2, RNF10, H2AC6, ADAMTS3, SNRPA, CASP8AP2, TEX15, SEC31A, NOL10, XRN1, BTAF1,
NOC2L, SAFB2, WASF2, PIAS1, DNM2, RPS19, RPS20, RPS8, VARS1, CSTF3, MCTS1, XPO6, SPATS2, MRTFA, SYNJ1, RPL37A, DDX49, SQLE, RLF, DAPK1, ZC3HAV1, GPR137, PCM1, STRBP, PEAK1,
RPL32, HYOU1, INTS4, CBFA2T2, LMBR1, NSD3, CENPE, EXO1, PCMT1, IQGAP2, MFN2, EIF5B, HPS5, PTPRA, PCNT, AGAP3, HNRNPM, HMMR, RFC3, POLR3A, FOXRED1, NCAM2, INTS6, SEC24A, DDI2,
FLVCR1, TPI1, PNKD, WAPL, LRCH3, POLE, HM13, PPP1R12A, PPM1H, CMC2, PPP1R12B, SSBP3, CCT7, PGAP2, GALNT15, ROCK1, ARFGEF2, KLHL18, SF3B3, TMEM165, NMT2, POU2F1, RPS5, NEDD4L, FKBP15,
MUSK, NEK7, MIA3, SRSF11, TSR1, DCLRE1C, SCARB1, MLLT10, HERC1, HNRNPD, BCAS3, CHIC2, AGO3, FLNC, TASOR2, AFF4, RPL23, UGGT1, NUP153, VPS13D, EPC2, SUPT16H, XKR3, SINHCAF, SMARCC1,
MORC3, EPRS1, WWC2, RHOBTB3, ERO1B, ABCC4, TTF1, RPS6KC1, ZSCAN12, ATP6V0E1, USP8, SLC25A37, KIF1B, FTO, CEBPZOS, COMT, GLYR1, ITGB1, DOCK9, ICE2, NCK1, PCDH9, TSEN2, MCM3AP, ABL1,
AP2A2, RPLP1, PRRC2C, RPS21, CCDC66, PUM1, CENPP, ARHGAP11B, DHX57, CLINT1, HBE1, GOLGA2, CLIC4, AFMID, TCP1, TUT4, PTGES2, LTBP1, TAC4, SMCHD1, ACD, ATP5MF, MTHFR, NUP155, PRAME,
NAA15, RAB1A, FAM120B, PIGU, UBE2J2, AQR, CAPZA1, EIF3H, NAT10, USP24, MINK1, INO80, EIF3A, EZR, FCHSD2, WSB1, RBM15, CDKAL1, COX5B, MTDH, ATP2C1, TTC17, TENM1, ASH2L, USP49,
POLR3C, KHSRP, GLG1, CDC25C, COG4, SCLT1, AK1, GLB1, ZBTB43, PIK3CA, EZH1, USO1, ATG4B, CNNM2, SCAP, SERP1, RICTOR, MAVS, ATP2B4, MYCBP2, LIN9, XRRA1, TMEM245, ATP13A3, UVRAG,
AGO1, PIGL, SDHB, EVI5, DNAJC7, OSBPL9, MTOR, ARRDC3, ZNF592, WDR59, WNK1, CYTH1, RPL4, MLH1, TMEM144, CYBRD1, SLC25A21, STX7, SET, ACSL4, NKTR, LGR4, TTL, PPFIA1, NFIA,
NAMPT, CLTCL1, ACER3, COA1, NCAPG, SEC22A, GAN, ACAD10, GORASP2, RPL27, IPO9, TMUB1, SGMS1, FTL, ILF3, NDUFS1, LBR, UTP6, R3HDM1, PIP5K1B, UBE2K, RPS3A, ATAD2, NUDT19, EXOC6B,
ATP6V0D1, HECTD1, GOLGB1, FAR1, ADGRE5, CTNNAL1, SFTPA2, SBNO1, FADS2, NIPBL, PRIM2, STMN1, NUDCD3, BRCA1, ARL6IP6, BIRC6, NRIP1, CSPP1, GNGT1, EHBP1, ZNF609, TRAP1, RPL14, EHD1, CEP170,
UBE2L3, RPL15, SNU13, SFMBT2, SLC30A9, ZNFX1, HBG2, MTRFR, SCAF8, POM121C, FAF1, KPNA6, MBOAT2, CCDC12, IVD, DENND4C, PDSS2, NRAS, SLC2A1, RAB10, MBD5, NT5C2, SND1, UBE2B, ASH1L,
SKA2, NETO2, TNPO3, PI4KA, DNAJC9, ASXL2, ARIH1, PDS5A, PITPNA, PRRC2B, OGA, ATP1A4, TUBGCP4, ITFG1, CLIP1, WT1, GSE1, PRPF40A, ODF2, PSMC3, TM9SF3, TEAD1, DTL, SLC8B1, ZNF714,
SCAF11, EEF2, USP34, USP53, BABAM2, PDCD6IP, CAMKMT, HIC2, TOP2A, SEPTIN7, DYNC2LI1, BMPR2, REXO1, PGRMC2, UBE2D2, AFG2A, SLC25A25, SLC25A33, CMBL, MAP2K1, NOSTRIN, EPB41, SIK2, FBH1, CENPK,
EMP3, ZFR, CANX, GLO1, FAM222B, TAGLN2, LAMP2, IGF2BP1, GAPDH, USP14, SLC35E1, WAC, PI4KB, AMBRA1, NUP133, MRPS18B, OXNAD1, TRNAU1AP, SPPL3, SCAPER, URB1, LRRFIP2, IP6K1, ZC3H7B, ZCCHC7,
RBM28, NAE1, CHORDC1, RARS1, DGCR2, WDR11, CALU, DENND4A, CHAF1A, ATL3, SPTA1, MRPL13, ANKRD17, DCAF16, ITPR1, ZNF397, ETNK1, EYA3, THOC7, ARMC10, PKN2, LIN54, REV3L

Down-regulated or lower (500):
DIS3L2, PGPEP1, TMEM135, HMGCR, AHDC1, ZNRF1, FXR1, TMEM131, FYB1, GPC6, UBR3, ZHX3, OSBPL3, SETX, FRS2, N4BP2L2, BZW2, CHD4, FGF13, APBB2, ZNF398, PDSS1, BRD9, HLCS, MAP4K4,
CBR4, VGLL4, PRPSAP2, GATD1, SPTAN1, CUX1, GNB1, WDFY1, UTP14C, UBTF, ENOSF1, CBFA2T3, DHX30, USP20, ARHGEF2, VAPB, SRPK2, CMSS1, RBL2, PDE4DIP, RAD51B, SLC5A3, MAN1A2, AAK1, EHMT1,
SEMA3A, DENND1B, IPO7, RFX7, TFR2, THEM4, SNX9, FLNB, ELP4, USP9X, SPIDR, NT5DC3, HPRT1, ANXA4, RNF157, TMEM50A, STIP1, GPC5, GPHN, KIF13A, SETD5, RPS14, VTI1A, TRIP12, ANKRD12,
CWC22, SP3, STEAP1B, WDR45, RNF217, ETV6, GTF2E2, TAF15, RIOK1, PHACTR2, CCNI, RPL38, EMC3, TPST2, DBF4B, TRAPPC10, DMTF1, MAP3K20, FBXW7, GCLM, MYO19, LUC7L3, FBXO17, STK26, SDF4,
TTC28, CNOT6, QKI, MAP7, MGRN1, KRT18, ASPH, MGAT5, PTPRS, COG7, UBL4A, RALGAPB, MACF1, TMEM87A, GABRG3, PIAS2, FANCI, SLC19A1, CHD8, LRRC59, HSP90AA1, STXBP5, OGFOD3, CERT1, SLC6A6,
PDE3B, RPS12, LIN28B, LAPTM5, TPR, TWSG1, DNAJC2, SFT2D1, STAG2, KLC1, CTSL, MOB3B, VOPP1, CD59, GSK3B, TBL1X, TUBA1B, BRAF, POLR2B, TES, PPP2R5C, TTC7B, SCMH1, ABHD2, GFOD1,
ADGRB3, PHTF2, ESR1, PDE8A, KPNB1, RYBP, HDAC8, SEC61A1, LIMS1, ADD3, MED13L, HP1BP3, COP1, WDR20, MKLN1, MPZL1, CFLAR, PUS1, STRN3, TLK1, BRD2, ELOF1, POT1, MRTFB, ITFG2,
PDZD8, HDGF, KRT8, RABGAP1L, ZBTB1, HMGXB4, SCN9A, ESRRB, IREB2, JMJD1C, DOCK8, SLC38A2, DST, AVL9, DNAJC6, FASTKD4, TUBB, CHD1, PTPN7, LRP12, ATF7IP2, PLAGL1, ATP5F1D, THOC2, NEU3,
MICU1, MARK3, EEFSEC, MAML2, MSL2, AKAP9, GRB2, ARL15, RPL19, WDR26, DIAPH1, RPL6, SLC11A2, PUDP, MCAM, NHP2, UBE3D, SCG3, EYS, IMMP2L, RSL1D1, RHOA, ATAD2B, BPTF, XRCC4,
RFC2, FNDC3B, CCS, POLA1, COMMD10, PARVB, NPM1, SLMAP, SHTN1, ELP3, ACTN1, NDC1, TMOD1, FHIT, RPL22, CTDSPL2, LRBA, RABEP1, EXOC4, RANBP10, NPTN, NSRP1, SMOC2, YY1AP1, MFGE8,
PACS1, IGF2BP3, MXI1, SNX6, ARHGAP11A, MKI67, PTP4A2, MTMR3, DARS1, TCF25, NQO2, ST3GAL2, PRMT3, YARS1, MYO3B, CAB39, ZNF496, ETFA, GNAS, LRRC8B, THRAP3, ILRUN, GRK3, PAN3, CHD6,
ATRN, SCAI, FER, ZNF445, DLGAP4, PGK1, ANO10, SSB, MTMR1, SERINC5, SUPT3H, DHDDS, FOXN2, NEBL, CLIP2, TMEM41B, SLC20A2, GAB2, STIM2, DDX50, HDAC4, GALNT10, SMYD3, PPP2R5E, AGPS,
MAST2, CPED1, KMT5B, ANK3, SRRM2, CYB5R3, TBL1XR1, ICA1, MRPL52, RETREG3, COXFA4, DDX17, AKAP11, TFB1M, DBN1, XPR1, STAT5B, CDC27, WARS1, SFSWAP, KLHDC10, CREM, GTF2I, PPP6C, LTO1,
FBXL2, PPARGC1B, PRKCB, PROC, RBMX, TAF4, MPRIP, SLC1A5, KIFC3, RFWD3, ZSWIM6, SIMC1, RPS18, ANTXR2, NLK, CFAP161, RPL13A, PHF21A, BAZ1A, NF1, P4HB, MYO1D, ST8SIA6, WDPCP, SAE1,
VPS35, HPCAL1, KIAA0232, D2HGDH, ASPM, MCCC1, ADGRV1, KIAA1328, RAB11FIP1, SIPA1L1, SMG1, SOS2, CCDC57, AARS1, ZMYND8, IQGAP1, PDIA6, PSMD14, CARD8, NUP210, COMMD1, CRPPA, NAV1, ARHGAP18, SLC39A3,
TRAPPC9, ATG13, WWOX, KIF2C, ZZZ3, FNBP4, HIPK2, MTM1, DEAF1, RNPEP, UBR1, CNKSR3, NCALD, UBA2, AIG1, CSE1L, WDR45B, CEP350, PHF3, IGF2BP2, CHD7, PIK3CB, CREBBP, PTBP3, SLC25A12,
IGF1, RCOR1, PTPRJ, TAF3, SRSF4, TPM4, CASS4, ANGPT1, SPTBN1, DCUN1D1, SPECC1, SLC39A11, PTGFRN, CAVIN1, TMLHE, ARHGAP6, TGFBR1, SLC2A3, FBXL13, ZFYVE28, SNRNP70, UBE2N, PRKDC, ADAM10, AP2A1,
ZKSCAN1, RBBP4, AGO2, LDLR, PPP1R9B, TUBGCP2, DYNC1LI1, WTAP, DDX5, DYNC2I1, ZNF644, ZFAND3, NUP188, CALN1, UBE2E1, SNTB2, FRRS1, NUMB, ZC3H4, FLT1, ACTN4, RTN3, EIF1, BMP2K, TBC1D22B,
BICD1, GTF2IRD1, ARHGAP21, GFPT1, ECPAS, CATSPERB, PARD3B, CSNK1A1, PPP4R2, RBM6, PTPRC, SLC7A11, BTBD7, TBC1D31, HECTD4, UBE2Z, PUS7, TYW1, STRIP2, GGT7, UIMC1, DYNC1H1, CDH12, DPM1, LYRM4,
SACK1H, PMS1, TOP2B, PRKCA, DCP1A, CDK19, GNPDA1, STXBP4, ANKRD28, PLEKHA5, ST6GAL1, FBXO34, MEF2C, LONP1, ANLN, YES1, KDELR1, ZNF804B, TMEM230, CAMK2G, SDC3, TBC1D22A, ZFPM2, USP32, PRPF38B

Gene set: K562 MK-5108 1ΜM 24H
